Dnmt1 (DataSet_11_340)
Mus musculus, KnockTF

Method: differential expression after knockdown or knockout of a transcription factor or cofactor; direction is not given

Most changed genes, in the source's order (200):
Cyp1a1, Ush1g, Rbp4, Agtr2, Cacna1i, Ca6, Ntrk1, Cort, Rac2, Lrrc32, Gm266, Gria2, Amer2, Chrnb3, Muc5ac, Mylk4, H2-Q7, Snora69, Lgi2, Col15a1, Ifi205, Crispld2, Cxcl5, Tlr8, Trim30b,
Mir379, Lrrc25, Fam163a, Ccl12, Cxcl11, Coxfa4l2, Siglec1, Pgf, Vip, Tmprss3, Apon, Tuba3a, 4933411K16Rik, Gbp11, Psmb8, Hey1, C5ar1, Kprp, Trim30a, Crabp2, Tac2, Ifit3, Gprc6a, Gal, Rph3a,
Dkkl1, Trhr2, Akr1b7, Hsh2d, Insm1, Mir487b, 4930568G15Rik, Pcdha12, Ptprn, Slc7a3, 5730507C01Rik, Mrgprf, Zbp1, Rprl3, Spp1, Shbg, Ngef, Ppp3r2, Stap1, Tmed6, Gipc3, Kcnh8, Capn13, 1700026D11Rik, Vmn2r82,
Dnmt1, Rpph1, Klhl34, Ms4a6d, C1qc, Fgf21, Grem1, Adm2, Dynlt1a, Jsrp1, Emilin3, Clec7a, Rnaset2b, Otog, Kcnk15, Klhl33, C1qb, Cth, C1qa, Iigp1c, Ppp1r36, Slc13a2, Trpv1, Gsc, Cyp2d26,
Scg5, Cdh9, Cdhr5, Srms, B3gnt3, Bpifb5, Cyp2b23, Prss46, Krt9, Ubqln3, Krt71, Ms4a4b, Krt72, Kng2, Oas1g, Six3os1, Gm19589, Ifi44, Oas1a, Prss35, Socs2, Guca1a, Aspn, Usp18, Col6a6,
Slc15a2, 9030612E09Rik, A4galt, Ctss, Nrn1, Mmp9, Gm11837, Ccl20, Trib3, Crlf1, Irf7, Cxcl1, Col6a5, Grem2, Mtnr1a, Stac2, Aqp5, Bhlhe22, Cnksr2, Rmrp, Gm4841, Psmb9, Galnt6, Slc27a6, Oas1h,
Tectb, Myo3a, Dlx6, Cacna1f, Treh, Slc9c1, Tbx10, Ndp, Ggt6, Tmco5b, Cldn5, Pglyrp4, Otos, Rassf9, Slitrk6, Fcgbp, Best2, Qrfpr, Mir421, Unc93a, Plscr1l1, 4930431P03Rik, Ly6a, Gm15179, Gm14204,
A730085K08Rik, Gm5441, Col7a1, Srgn, Cd72, Bcat1, Chrm4, Srpx, Clec2h, Drd4, Spata21, Btn2a2, Fcrlb, Cxcr4, Cybb, Zmat4, D630003M21Rik, Mmp10, BC018473, Dkk3, Olr1, Iigp1, Rgs8, Isg15, Ifit1
